CPC003 VCAP 24H-lasalocid sodium salt-10.0
Homo sapiens, Enrichr library LINCS L1000 Chem Pert

Set type: genes differentially expressed after treatment with a drug or compound
Resource: https://clue.io/

Up-regulated or higher (123):
ABL1 ACBD3 ADCY2 ADCY9 ADH5 AKR1C2 ALMS1 ALPG AMACR AOX1 AP1S1 APOE ARHGAP28 ARHGAP35 ARHGEF3 ATP8A1 ATXN10 B3GNT3 BATF BAX BTF3P11 C2CD5 C5 CA12 CACYBP
CALM1 CAPN10 CBFA2T2 CBLL1 CCHCR1 CDC14B CDC25B CDHR1 CDK2 CEP72 CEP76 CES2 CFAP45 CHCHD7 CHRDL1 CIZ1 CLCN7 CLCNKB CLPX COCH COL8A2 COLGALT2 CPA4 CPD CPED1
CRBN CREB1 CRISP1 CXCL11 CYP2C9 CYP2W1 DAPK1 DCAF10 DIO3 DLGAP1 DLGAP4 DMRT1 DNAJC9 DNMT3L DSG2 DYNC2LI1 ENPP1 ENTREP3 EP400 ERGIC3 ERLIN1 EZH1 FBXO9 FLT1 GHR
GMNN GNB5 GNG13 GNG5 GRID2 GRIK1 HNF4A HSD17B11 HSPA1L HTR5A IGSF9B INTS9 ITGA2 ITGA8 JUN KDM3A LOXL1 MALT1 MAMLD1 MAPKBP1 MNAT1 MOG MSH6 NAXD NCR1
NOTCH1 NPRL3 NUDT7 OR10J1 P2RY13 PAPOLB PCDH7 PDLIM1 POLR2I PPFIBP1 RBM15B RRP8 SLC27A3 SORBS3 SPAG7 SRC STX1A SYK TAX1BP1 VAV3 XBP1 XIST ZNF148

Down-regulated or lower (86):
- CNOT4 (CCR4-NOT transcription complex subunit 4)
- ACOX1 (acyl-CoA oxidase 1)
- KIFBP (kinesin family binding protein)
- FAM13A (family with sequence similarity 13 member A)
- ABCC6 (ATP binding cassette subfamily C member 6)
- ARSB (arylsulfatase B)
- GUCY1A2 (guanylate cyclase 1 soluble subunit alpha 2)
- PAFAH1B3 (platelet activating factor acetylhydrolase 1b catalytic subunit 3)
- BCAR3 (BCAR3 adaptor protein, NSP family member)
- HMGCS1 (3-hydroxy-3-methylglutaryl-CoA synthase 1)
- CDC16 (cell division cycle 16)
- GFI1B (growth factor independent 1B transcriptional repressor)
- CYP1A1 (cytochrome P450 family 1 subfamily A member 1)
- BABAM2 (BRISC and BRCA1 A complex member 2)
- ACSBG1 (acyl-CoA synthetase bubblegum family member 1)
- ALAD (aminolevulinate dehydratase)
- GABRG2 (gamma-aminobutyric acid type A receptor subunit gamma2)
- BECN1 (beclin 1)
- EED (embryonic ectoderm development)
- EHMT1 (euchromatic histone lysine methyltransferase 1)
- KIF14 (kinesin family member 14)
- LAGE3 (L antigen family member 3)
- H2AC6 (H2A clustered histone 6)
- ASTN1 (astrotactin 1)
- ZMIZ1 (zinc finger MIZ-type containing 1)
- BACH1 (BTB domain and CNC homolog 1)
- CD47 (CD47 molecule)
- LOC1720
- DDOST (dolichyl-diphosphooligosaccharide--protein glycosyltransferase non-catalytic subunit)
- FLJ11292
- PTPRC (protein tyrosine phosphatase receptor type C)
- GYG2 (glycogenin 2)
- ASGR2 (asialoglycoprotein receptor 2)
- AQP1 (aquaporin 1 (Colton blood group))
- IFRD1 (interferon related developmental regulator 1)
- NOLC1 (nucleolar and coiled-body phosphoprotein 1)
- FGFR3 (fibroblast growth factor receptor 3)
- IKBKE (inhibitor of nuclear factor kappa B kinase subunit epsilon)
- CCNH (cyclin H)
- LOC100507009
- ADRB2 (adrenoceptor beta 2)
- ATP6V1D (ATPase H+ transporting V1 subunit D)
- GRK3 (G protein-coupled receptor kinase 3)
- CTTN (cortactin)
- GNPDA1 (glucosamine-6-phosphate deaminase 1)
- ADGRA2 (adhesion G protein-coupled receptor A2)
- NR4A2 (nuclear receptor subfamily 4 group A member 2)
- GMIP (GEM interacting protein)
- GP9 (glycoprotein IX platelet)
- IL1B (interleukin 1 beta)
- KRT19P2 (keratin 19 pseudogene 2)
- GK2 (glycerol kinase 2)
- NOS3 (nitric oxide synthase 3)
- FERMT2 (FERM domain containing kindlin 2)
- GK (glycerol kinase)
- FBLN1 (fibulin 1)
- ARL1 (ARF like GTPase 1)
- JMJD6 (jumonji domain containing 6, arginine demethylase and lysine hydroxylase)
- UBE3C (ubiquitin protein ligase E3C)
- HAMP (hepcidin antimicrobial peptide)
- ILK (integrin linked kinase)
- CCL5 (C-C motif chemokine ligand 5)
- GPX7 (glutathione peroxidase 7)
- PTPA (protein phosphatase 2 phosphatase activator)
- SMC4 (structural maintenance of chromosomes 4)
- DCAKD (dephospho-CoA kinase domain containing)
- RECK (reversion inducing cysteine rich protein with kazal motifs)
- KDELR2 (KDEL endoplasmic reticulum protein retention receptor 2)
- DDR1 (discoidin domain receptor tyrosine kinase 1)
- ODAD2 (outer dynein arm docking complex subunit 2)
- SACK1E (scaffolding CK1 anchoring protein E)
- TRAM2 (translocation associated membrane protein 2)
- AMD1 (adenosylmethionine decarboxylase 1)
- FOLH1 (folate hydrolase 1)
- ATP2C1 (ATPase secretory pathway Ca2+ transporting 1)
- MROH9 (maestro heat like repeat family member 9)
- CCND2 (cyclin D2)
- CEP85 (centrosomal protein 85)
- IL16 (interleukin 16)
- LDHC (lactate dehydrogenase C)
- ADGRE3 (adhesion G protein-coupled receptor E3)
- BCL6 (BCL6 transcription repressor)
- STAT5B (signal transducer and activator of transcription 5B)
- GAS7 (growth arrest specific 7)
- FXYD3 (FXYD domain containing ion transport regulator 3)
- OXCT1 (3-oxoacid CoA-transferase 1)
